Organism: Homo sapiens
Source: Enrichr library Sciplex Drug Perturbation Signatures 2025
Set type: genes differentially expressed after treatment with a drug or compound
Resource: https://jaspar.elixir.no/

Up-regulated or higher (500):
RANBP10, PIP5K1A, CARMIL1, NOVA1, BFAR, ZC3HAV1, SLC30A9, SCLT1, TOP1, SNAP29, MKLN1, EXOC3, MBD5, VAV3, TACC1, RBMS1, KDM4C, CDC42BPB, SERPINE1, FHL2, ATP6V0E1, YWHAG, WASHC5, PRKCA, CPNE4,
ALCAM, SBF2, L3HYPDH, DIAPH2, BLVRB, PTDSS1, MEGF9, HUWE1, ATP2B4, MYO1E, SLC17A5, ZNF609, KRT7, GDF15, PLEKHA7, PRKAR2A, CC2D1A, SNRNP70, RPL31, LIMS1, MARCHF3, PUM1, CDK12, PHPT1, CCNK,
GLS2, USP47, STAT6, LONP1, NOMO1, UBE2R2, PDSS2, NRIP1, PEG10, AGPAT2, NR2F6, CBL, KIF20B, SRPK2, FNDC3B, RPL23A, PPP6R3, EHD4, NCAPD2, NRG2, AKR1B10, INTS6, TTC1, ARHGAP1, PTMS,
GOLGA4, BBS4, ITGAE, MYEOV, DST, SCAMP3, MNT, PRR14L, CREBBP, NAPEPLD, MYO1B, CAMKMT, SIRT2, UQCRQ, ACTR2, FAM13A, SMARCA1, PPME1, PPP1CA, PRKD2, CAVIN1, AK1, HDLBP, SMYD3, ZNF592,
IGF1R, REXO4, HIPK2, TLN1, MAP1B, RERG, MAP4K5, KHSRP, HARS1, ABCC3, KDM6A, SREBF2, MAP7, CUEDC1, S100A4, SEMA3C, BAX, TNRC18, ACOT7, AP2S1, SMG7, EPHX1, ESF1, CTBP2, MRPS31,
GFOD1, STT3B, TXNRD1, RSPO3, ARHGAP22, MTMR14, KTN1, ATP6V1H, UBASH3B, SPACA6, DHX8, MAP4, SLC41A2, MTCL2, AP2A1, NUP107, NEBL, AGAP3, ACTR10, PI4KA, ANXA1, CCNJL, CD99L2, GNPDA1, UBAP2L,
NME7, OPN3, TGIF1, ACTN1, MORF4L2, PKM, ABL2, PPM1G, CST1, COX5B, GIT1, FAM222B, NR5A2, NFX1, GNB1, BNC2, NEDD4, MARK3, PARD3, NIPSNAP1, SMG5, PACS1, GLYR1, RPTOR, CD320,
GCNT2, UBE2H, SLMAP, TRPC1, COASY, ABCC2, DFFA, HIF1A, FAM133B, ARRB1, UBE2M, TNS4, THSD7A, STK10, FKBP10, GPRC5A, GMDS, UBR1, KCTD1, CSPP1, IFFO2, SON, BCL2L1, DLGAP3, SPOP,
XPO7, ERCC8, PAPOLG, NAA16, PRSS3, CAB39, JUP, PGM2L1, WWTR1, SLC35F5, GOLIM4, PLCE1, S100A13, S100A10, ARMC7, TAF15, ZKSCAN1, PROCR, TMEM50A, NUFIP2, NCEH1, ABTB3, MCMBP, ARL2, RUSC2,
MFSD11, USP14, NRCAM, ALG13, GRB2, CD59, HOMER2, TBC1D4, KIF27, CDR2, CEMIP2, SPHK2, SUMF2, GALM, MISP, GPX2, GPBP1L1, RCC1, RNF103-CHMP3, MRTFA, CASK, CEP112, RBM15, GANAB, NFIB,
PDE4D, EXOC6B, NUP62, CCDC18, EXOSC1, ARHGAP18, HECTD4, CSTF3, FUT8, DCAF12, NCKAP1, MAPK6, RRAS2, CAPN2, IRF3, DGAT1, WDR70, POLA1, PLPP1, PIEZO1, TBC1D5, UBOX5, FTSJ3, SSR4, SAP30BP,
GAPVD1, DSTN, FBXO17, GRAMD1B, TOB1, CEACAM6, GPBP1, SYT1, CLINT1, SFT2D2, S100A6, EIF4A3, NUDT5, SMIM14, TNPO3, TCF7L2, HADHA, FLNB, KIAA0319L, CHST11, RPL27A, VPS8, SOX9, PPP1R15B, UGGT2,
REV3L, KRT18, TOMM40, KPNB1, ZFAND3, CPEB2, POLR2L, CLMN, NPTN, ABCC1, PAQR5, IMMP2L, PITPNM2, UBL4A, VPS72, BPTF, PPP2R2A, ETFA, INVS, ACVR1, PCBD2, INTS7, CSE1L, TSC1, BTN3A3,
RRAS, ANXA2, MYOF, PRRC2C, NR3C1, PPP2R2C, CRIM1, ZZZ3, ZBTB7A, LTN1, EPN2, CUL5, TLK1, CELSR1, GALNT5, SRSF7, FBXW8, H3-3B, PLS3, GPR161, NDUFV1, ZNF565, MUC5AC, PPM1B, GSK3B,
MYL12B, MAP2K2, CTSB, NDC1, EIF3G, MAP2K4, TBC1D32, CDR2L, FANCI, EGFR, CLIP2, PHF14, FTO, ARL6IP5, MYL6, GNE, TMEM44, BBIP1, CORO1B, ALDH1A1, NSD1, CNNM1, ALDH3A1, AEBP2, PLCH1,
UGDH, MPG, FAT1, PA2G4, TLN2, LRRC36, H1-3, FAM114A1, ZFYVE9, LMBR1, HNRNPC, TUBB, AOPEP, CHD1L, PARPBP, RPLP1, GON4L, TRIML2, ZMYM1, GPS1, UBE2O, NEDD4L, CAMK2D, GALK2, LMNA,
SYCP2, PTPRK, KRT8, TENM3, ASAP2, WDR45, ZFP14, EPDR1, CIZ1, CDKL1, LDLRAD3, PLCXD3, PLXNC1, EEIG1, KATNBL1, ZRANB3, NPAS2, RPAP2, AKR1C1, GAPDH, SLC7A6, ARHGAP24, EPS15, ARHGAP35, CD164,
ABHD12, METTL15, APBA2, PEX26, EML1, OSGIN2, MPRIP, SLC35B4, CHD6, AP2M1, ACTN4, BAZ2B, DDB2, KRT81, NSD3, ZSWIM8, CHMP4B, RB1CC1, DNM1, SEC61G, TCF3, TOP6BL, MAD1L1, VPS13A, UBE2I,
SMARCA4, RIOK3, MAP2K5, PTGR1, LSM4, SPATS2L, TXN2, COPB1, GEMIN5, PDE7B, TPD52L1, ARTN, SYT13, GIT2, TDRD3, B4GALT5, TLE5, IGF2BP3, ATAD5, VEGFB, SH3PXD2A, AKR1B1, GOLGB1, SEC13, TSC2,
STIL, TESC, GOT2, TPM3, FASN, CD44, LPP, N4BP1, RAB8B, CMIP, DAD1, U2AF2, NAT8, TUBD1, TEAD1, ZMYM4, CYBA, SDF4, TUBA1C, HSD17B14, VEZT, SLC35F3, IDE, ATP1B1, ARHGAP29

Down-regulated or lower (500):
ABR ABTB2 ACTG1 ADAM9 ADGRG6 AFF4 AGAP1 AGPS AGR2 AHNAK AKAP12 AKAP9 AKR1C2 AKT3 ALDH2 ANK3 ANKMY1 ANKRD11 ANO10 AP1S3 AP2B1 AP3B1 APP ARB2A ARFGEF1
ARHGAP26 ARHGEF28 ARID1A ARID2 ARL8B ARPC2 ARPP19 ASH1L ASPM ATOSA ATP2B1 ATP9A ATRN ATRX ATXN1 ATXN2 AVL9 AXL BICC1 BICD1 BIRC6 BMPR1B BRAF BRCA2 BSG
CA12 CACNA1D CADM1 CANX CCDC91 CCNYL1 CD46 CDC42SE2 CDK13 CDKAL1 CEP83 CHD7 CHKA CHPT1 CINP CKAP4 CLASP1 CLCN3 CLU CMC2 CMSS1 CNKSR2 CNKSR3 CNOT1 CNTN1
CNTNAP3B COA1 COG5 COL4A5 COMMD10 COP1 COPA CPLANE1 CPLX2 CPT1A CREM CTCF CYP20A1 DARS1 DCAF7 DCBLD2 DDX50 DENND1A DENND4C DHDDS DHRS3 DHX57 DHX9 DIDO1 DNAJC7
DOCK1 DPY19L3 DSPP DUSP16 DYNC1H1 ECPAS EDF1 EEF1A1 EEF1D EGLN1 EIF2S2 EIF3A EIF4B EIF4G3 EMP2 ENO1 EP400 EPAS1 ERC2 ERCC4 ERN1 EVA1C EXT1 EZR FAF1
FAM107B FAM168A FBXL17 FBXO11 FCGBP FGA FGB FGG FHIT FKBP5 FN1 FOCAD FOSL1 FOXO1 FSTL4 G3BP1 GABRB3 GALNT10 GALNT11 GALNT2 GART GBE1 GCC2 GCLC GCLM
GDNF GFPT1 GLIS3 GNAQ GOSR1 GPATCH8 GPC6 GPCPD1 GPHN GTF2I HBP1 HECTD1 HECW1 HNRNPA3 HP1BP3 HSP90AA1 HSP90B1 HSPA5 ICE2 IL6ST INPP4B ITGA3 ITGB1 ITGB5 ITPA
ITPR2 ITPRIPL2 IVD JAK1 JPT1 KANSL1 KANTR KATNIP KIF13A KIF21A KIF3A KIFC3 KLF12 KLHDC10 KRIT1 KYNU LAMB1 LAMC1 LARGE1 LDHB LDLRAD4 LGALS12 LGR4 LIMCH1 LINGO2
LMF2 LOC112694756 LPGAT1 LRBA LRP10 LRP8 LRPPRC LRRFIP2 LSM12 LUC7L MAGI3 MAP3K2 MAP3K20 MB21D2 MBTD1 MCU MDM2 MED13L MEGF8 MELK METTL8 MICU2 MKI67 MPHOSPH9 MSH3
MSRB3 MTA3 MTHFD1L MTREX MTUS1 MUC5B MUSK MYDGF MYO10 MYO1D MZT2A N4BP2L2 NAA35 NBAS NBEA NCOA1 NECTIN2 NFIA NHSL1 NIBAN2 NIPBL NKTR NNMT NOSTRIN NPLOC4
NR4A1 NRP1 NT5C2 NUCB2 NUCKS1 NUMA1 OGA OSBPL10 PAN3 PAPOLA PAPPA PAWR PCBP2 PCDH9 PCED1B PCM1 PCMTD1 PDE10A PDE1C PDE3A PDIA4 PDLIM5 PDZD8 PECR PGRMC2
PHIP PHLDB2 PHLPP1 PIAS1 PIGL PIK3C2A PITPNC1 PLD5 PLEC PLEKHH2 PLIN3 PLOD2 PM20D1 PMEPA1 PNISR PPFIBP1 PPIB PPP2CB PPP2R5C PPP4R1 PPP4R3A PRAG1 PRELID2 PRKAA1 PRKCE
PRKCSH PRKD1 PRKDC PRNP PRPF8 PRRC2B PSMD1 PSMD3 PSME4 PTAR1 PTGES3 PTK2 PTPN12 PTPN18 PTPRF PTPRM PUM2 PWP1 PYGO1 RAB10 RAB1A RAB7A RABGAP1 RABGAP1L RALGAPA1
RANBP17 RAP1B RAPH1 RARRES1 RBM3 RBM33 RBM39 RBM6 RBMX RBPMS RC3H1 RFX7 RHOQ RHPN2 RILPL1 RNF115 RNF19A RNF213 ROBO1 RPL13A RPL15 RPL18 RPL19 RPL28 RPL3
RPL4 RPL6 RPL7L1 RPL8 RPN2 RPS11 RPS16 RPS19 RPS2 RPS20 RPS27 RPS6KA3 RPS8 RPS9 RSBN1L RTN4 SARAF SCAF11 SCAI SCAMP1 SCD SCMH1 SEC11A SENP6 SEPTIN10
SEPTIN11 SFTPA2 SFXN1 SFXN5 SGMS1 SH3RF2 SHANK2 SHLD1 SHLD2 SHTN1 SINHCAF SKIL SKP1 SLC12A2 SLC22A3 SLC2A3 SLC30A6 SLC33A1 SLC3A2 SLC4A4 SLC6A4 SLC6A6 SLC7A1 SLC7A11 SLPI
SMAD2 SMAD3 SMARCC1 SMC5 SNX5 SPAG1 SPAG9 SPG7 SPPL2A SPPL3 SPTBN1 SQSTM1 SRSF11 SRSF4 ST3GAL3 ST6GAL2 ST7L STIM1 STK24 STRA6 SUCLG2 SUMF1 SYAP1 SYNCRIP TAF1
TAF1B TANC1 TAOK1 TBC1D14 TBK1 TC2N TCF25 TCTN3 TFDP2 TFPI TGOLN2 THSD4 TIAL1 TJP1 TMEM267 TMTC3 TNPO1 TNRC6B TOM1L1 TP53 TP63 TPM4 TPR TRA2A TRAF3
TRAPPC8 TRIM33 TRIM37 TRIP12 TRPC4AP TSLIG1 TUBGCP5 UACA UBAP1 UBAP2 UBE2D3 UBR5 UBXN7 UGGT1 UNC13A UQCC1 URI1 USP24 USP3 USP34 USP42 USP53 UTP6 VCAN VCL
VIM VMP1 VPS13B VSIG10 WIPF1 WNK1 WSB1 WWOX XPO1 XRCC6 YBX3 YME1L1 YWHAQ YWHAZ ZBTB20 ZBTB4 ZMAT4 ZMPSTE24 ZNF207 ZNF367 ZNF407 ZNF638 ZNF652 ZNF827 ZSWIM6

Gene set: A549 NAVITOCLAX 1ΜM 24H
